Gene list: CPC005 A375 6H-splitomicin-10.0
Species: Homo sapiens
Database: Enrichr library LINCS L1000 Chem Pert
Set type: genes differentially expressed after treatment with a drug or compound
Resource: https://clue.io/

Up-regulated or higher (56):
ABR APRT ARPC2 ASPH BCKDHB BCL10 BTF3P11 CAPG CHAC1 CLEC4M COLGALT2 CPD CTSL DBH DCAF11 DDR2 DDX31 DNMT1 DTNA ENDOU ENTREP3 ERG EXOSC4 FSD1 GRIK1
HAVCR1 HNRNPH2 HTR5A HUNK HUS1 IGHM ING4 INTS9 ITGA8 JUN KERA KIAA0894 KIF22 KLF9 KLHL35 NCR1 NR0B1 NRG1 PCLAF PGAM1 POLR2I PPP2R5A RELB RPS6KB1 SFRP1
TAFAZZIN TALDO1 TANC2 TCP10L TDRD3 WASHC3

Down-regulated or lower (37):
- ABHD18 (abhydrolase domain containing 18)
- ACSBG1 (acyl-CoA synthetase bubblegum family member 1)
- ADCY3 (adenylate cyclase 3)
- ALDOB (aldolase, fructose-bisphosphate B)
- ARL2BP (ARF like GTPase 2 binding protein)
- ATF7IP (activating transcription factor 7 interacting protein)
- BAHD1 (bromo adjacent homology domain containing 1)
- BEND5 (BEN domain containing 5)
- BEX4 (brain expressed X-linked 4)
- CASKIN2 (CASK interacting protein 2)
- CBLB (Cbl proto-oncogene B)
- CRB1 (crumbs cell polarity complex component 1)
- CREB1 (cAMP responsive element binding protein 1)
- CYP2A7 (cytochrome P450 family 2 subfamily A member 7)
- DNAH9 (dynein axonemal heavy chain 9)
- EPAS1 (endothelial PAS domain protein 1)
- FGFR4 (fibroblast growth factor receptor 4)
- FH (fumarate hydratase)
- GPATCH8 (G-patch domain containing 8)
- GUCY1B1 (guanylate cyclase 1 soluble subunit beta 1)
- ILK (integrin linked kinase)
- IPO13 (importin 13)
- NMT1 (N-myristoyltransferase 1)
- PLXNA1 (plexin A1)
- PRKAR1B (protein kinase cAMP-dependent type I regulatory subunit beta)
- QTGAL (queuosine-tRNA galactosyltransferase)
- RACK1 (receptor for activated C kinase 1)
- RNH1 (ribonuclease/angiogenin inhibitor 1)
- RPA1 (replication protein A1)
- TSR3 (TSR3 ribosome maturation factor)
- ZNF787 (zinc finger protein 787)
- ZNF79 (zinc finger protein 79)
- ZNF821 (zinc finger protein 821)
- ZNF862 (zinc finger protein 862)
- ZNF91 (zinc finger protein 91)
- ZNHIT3 (zinc finger HIT-type containing 3)
- ZSCAN12 (zinc finger and SCAN domain containing 12)
